Organism: Homo sapiens
Source: Enrichr library LINCS L1000 Chem Pert
Set type: genes differentially expressed after treatment with a drug or compound
Resource: https://clue.io/

Up-regulated or higher (83):
PID1, QKI, PTPN2, DDAH1, PLA2G2E, NQO2, NTS, KDM5B, OGFRL1, FPGS, DYNC1LI2, ADSL, IPPK, ITGB4, PDIA5, CACNA1G, GNAT1, C5, PPP2R5D, LMO4, KIAA0894, CHRD, MTMR7, ITSN1, CNDP2,
TM4SF1, ACTL7A, KDM6A, IL13RA1, WASHC3, TNFAIP8, MEIS3P1, ULK2, TGFBR2, PRNP, TIMM22, NEBL, ADCY2, PSEN2, KLK10, ABCC6, TMEM165, LPAR2, ID4, NRP1, PLCE1, DZIP1, CDH6, CXCR5, PNP,
KDM4A, AKR1C2, STK38, TCF3, IER3IP1, KIF15, MVB12B, ITGB5, CNOT8, NCKAP1, MPP3, ATG10, IL27RA, APOBEC3G, NPY, NBR1, MEAK7, PPIA, IQSEC3, KLHDC10, IL22RA1, CRELD2, ANK2, PPFIBP2, KDELR3,
ABCC8, PKIG, ZNF132, GABBR2, TG, OAZ2, ITGB6, IFNA14

Down-regulated or lower (77):
ANKRA2 EP300 CAPN2 METTL4 PMAIP1 ATP9A GUK1 MELK ZNF91 PGM1 FGA CRK HSD17B12 HGF TRIB3 NOC2L CAPN9 EFCAB11 CUL4B BID CCDC33 ELAVL4 GRM8 CDK1 DCP1A
RPL39L FAM120A DSG2 AQP1 ESS2 MBNL2 GABRG2 C2orf68 PWP1 DDX19A GRN CALM1 AOAH EPHA3 ZW10 GRB10 CALR UBE3B B4GALT3 FEN1 EXT1 ARMH3 CNNM1 EPAS1 AOX1
CCDC40 C6orf62 FGFR3 GATA4 ALDOB ABCF3 C14orf93 KCND3 SPP1 AMH CD3E BTC AMZ2 TGFBR2 CLNS1A AGL ABCC6 CACYBP SATB1 CRISP3 MISP GFRA3 AK2 CFAP68 ERBB2
CCL18 CYP1A1

Gene list: CPC017 A549 24H-fccp-10.0
